Organism: Homo sapiens
Source: Enrichr library LINCS L1000 Chem Pert
Set type: genes differentially expressed after treatment with a drug or compound
Resource: https://clue.io/

Up-regulated or higher (51):
FRMPD1, DYNC2LI1, HEBP1, IL27RA, COPZ2, CAPN6, SLC27A3, HLTF, CASP10, AKR1C1, GABBR2, ABCA2, ZNF83, ISYNA1, HESX1, BABAM2, CD4, EPAS1, CDH3, CAPNS1, GZMH, ASRGL1, CYSLTR2, DICER1, GYS1,
ADCY2, APEH, AVEN, CNOT8, CEACAM5, GAR1, TCERG1, ASMT, SLC5A6, ASIC2, CNOT3, HEMK1, ADH5, RMC1, H2BC8, EFCAB11, CD3G, PTK2B, OSGIN1, FAM149B1, TRPM3, MAIP1, ENTREP3, DHRS12, ATP6V0C,
CCR9

Down-regulated or lower (33):
- ALDH6A1 (aldehyde dehydrogenase 6 family member A1)
- AP1S1 (adaptor related protein complex 1 subunit sigma 1)
- AP1S2 (adaptor related protein complex 1 subunit sigma 2)
- ARHGEF6 (Rac/Cdc42 guanine nucleotide exchange factor 6)
- ASPH (aspartate beta-hydroxylase)
- ATP1B2 (ATPase Na+/K+ transporting subunit beta 2)
- BATF (basic leucine zipper ATF-like transcription factor)
- CAPG (capping actin protein, gelsolin like)
- CDKL5 (cyclin dependent kinase like 5)
- COMMD8 (COMM domain containing 8)
- COPS7B (COP9 signalosome subunit 7B)
- COPS8 (COP9 signalosome subunit 8)
- DISC1 (DISC1 scaffold protein)
- DSN1 (DSN1 component of MIS12 kinetochore complex)
- ENDOU (endonuclease, poly(U) specific)
- ENOPH1 (enolase-phosphatase 1)
- HUNK (hormonally up-regulated Neu-associated kinase)
- IL12A (interleukin 12A)
- IPO9 (importin 9)
- LAGE3 (L antigen family member 3)
- MCTP1 (multiple C2 and transmembrane domain containing 1)
- MTCL1 (microtubule crosslinking factor 1)
- NPAT (nuclear protein, coactivator of histone transcription)
- NPR2 (natriuretic peptide receptor 2)
- NRIP3 (nuclear receptor interacting protein 3)
- OXCT1 (3-oxoacid CoA-transferase 1)
- PAH (phenylalanine hydroxylase)
- PIGH (phosphatidylinositol glycan anchor biosynthesis class H)
- PKLR (pyruvate kinase L/R)
- PLPP1 (phospholipid phosphatase 1)
- PTPRC (protein tyrosine phosphatase receptor type C)
- SMYD3 (SET and MYND domain containing 3)
- TBC1D1 (TBC1 domain family member 1)

Set: CPC006 SW620 6H-necrostatin-1-160.0
